KAT7
Homo sapiens, Harmonizome dataset CM4AI KOLF21J CRISPRi Gene Perturbation Atlas

K(lysine) acetyltransferase 7.  (NCBI Entrez Gene Database, 11143)

Set type: gene perturbation
Association: gene-gene perturbation associations by differential expression of gene A following perturbation of gene B
Measurement: gene expression by RNA-seq

Increased expression (243):
ROPN1L, MUC20, SLC10A4, PRSS38, LHCGR, ANKRD62, APOBEC3H, ENTPD3, APBB1IP, PXDC1, ABCB11, CCL27, IL1R2, BIN2, BHLHA9, BRINP3, ST6GALNAC1, TAS2R46, BHLHA15, ERVV-2, S100Z, GBA1, MUSK, NUTM2D, LOC124902436,
GRM6, AQP9, PMAIP1, GPR26, HORMAD1, SLC25A41, TMEM100, OC90, CLEC5A, SLC22A13, SNPH, FAM86B2, SFTPB, B3GNT3, EBI3, CYP26A1, MNX1, CLEC2L, IL17B, SOX30, IL33, TRAF3IP3, CYSRT1, FGF5, PTGS1,
PTGS2, TSHZ1, GALR3, MAS1, C19orf67, NMUR1, RTP3, ADAM21, OR2B6, LTB4R2, CCER2, GPR35, ALX4, MYH8, FMO3, CAPN14, TMPRSS3, ROPN1B, BLCAP, FAM240C, LOC107985101, LOC124903233, CTXND1, STPG3, DIPK1C,
RTL5, GNGT2, GCSAM, ARMCX5-GPRASP2, ZACN, CLEC12A, SERPINA11, SLC46A2, PRICKLE4, FGL1, DCAF4L1, FOXA2, FER1L6, GGT5, KCND3, STAC3, OOSP1, TACR2, ARMS2, OR2L2, KCNAB3, OR2AT4, COXFA4L2, CCDC166, ERICH6B,
FADD, P2RX2, SIAH3, AADAC, RGS11, KIAA1210, FBXO40, PSG1, GALK1, LRRC15, LRRC19, PRSS33, INSM1, EXTL1, TEKT1, CEBPE, TAS2R50, FAM177B, PTGIR, CXCR2, SLC6A13, C16orf78, KLHL1, APOC2, ADGRA1,
EVPLL, HAVCR1, CEBPA, TAT, ENDOU, NAT16, TMIGD3, SPATA19, SLA2, ADAM18, PPP1R27, SP100, SLITRK6, WNT4, SLC36A2, FITM1, GOLGA8R, SEZ6L, GH1, CFI, POU4F1, C1orf105, PGR, FBXO39, MBOAT4,
GBA3, KRT17, NCR3, LHX2, ZNF471, CCNI2, TCF21, NYX, OR13A1, NFATC3, GABRA5, KCNN1, CFAP69, MYO7A, PLEC, SPEF2, ACOT1, ANXA11, GGACT, SF1, F8, MCUB, CRIM1, TOMM20, LPAR5,
SPNS2, DNA2, RABEPK, BDH2, DHRSX, UBXN8, FAM185A, ARSI, SIAE, FBLN1, CPA2, SH3TC2, NTSR1, CHMP1A, ZNF264, SNAP47, KLRD1, COX4I1, NMNAT3, STARD4, OR14A2, CLDN10, DCPH1, BSCL2, FBXL13,
MAT2A, ACOX1, PABPC4, SBF2, IKBKE, UGGT2, TRRAP, ATP6V1G2, MTAP, COPS2, ZCCHC9, MUC4, GDF3, ANKRD34B, NAGS, USP6, PEX10, HNRNPA1L3, AGO4, HSDL2, PSMG1, BNC2, MTIF3, TMEM267, GRB14,
UBE2N, RUMY4, FANCB, CNTNAP2, CALD1, CREB5, KDM7A, MGARP, TRIM17, ITGB1BP2, SPTLC3, CHL1, GLUD1, GABRB1, MED26, COLEC12, CCNQ, TXNL4B

Decreased expression (118):
- SPINK2 (serine peptidase inhibitor Kazal type 2)
- LRP2 (LDL receptor related protein 2)
- HRC (histidine rich calcium binding protein)
- CFAP73 (cilia and flagella associated protein 73)
- OAZ3 (ornithine decarboxylase antizyme 3)
- WDR72 (WD repeat domain 72)
- CCDC184 (coiled-coil domain containing 184)
- MRPL9 (mitochondrial ribosomal protein L9)
- FICD (FIC domain protein adenylyltransferase)
- TMEM91 (transmembrane protein 91)
- RASSF6 (Ras association domain family member 6)
- TMC2 (transmembrane channel like 2)
- SPATA31H1 (SPATA31 subfamily H member 1)
- CLCF1 (cardiotrophin like cytokine factor 1)
- PCDHGA11 (protocadherin gamma subfamily A, 11)
- TPH1 (tryptophan hydroxylase 1)
- NR2F2 (nuclear receptor subfamily 2 group F member 2)
- SLC16A6 (solute carrier family 16 member 6)
- CHTF8 (chromosome transmission fidelity factor 8)
- EYA4 (EYA transcriptional coactivator and phosphatase 4)
- TRPC5OS (TRPC5 opposite strand)
- NRROS (negative regulator of reactive oxygen species)
- TAFA3 (TAFA chemokine like family member 3)
- RIPK4 (receptor interacting serine/threonine kinase 4)
- KRT86 (keratin 86)
- ANO3 (anoctamin 3)
- CDKL4 (cyclin dependent kinase like 4)
- RPS16 (ribosomal protein S16)
- LOC124900192 (uncharacterized LOC124900192)
- SCARA5 (scavenger receptor class A member 5)
- SBK2 (SH3 domain binding kinase family member 2)
- TNFRSF13B (TNF receptor superfamily member 13B)
- RIMBP2 (RIMS binding protein 2)
- FETUB (fetuin B)
- SPOCD1 (SPOC domain containing 1)
- APOA1 (apolipoprotein A1)
- SLC24A5 (solute carrier family 24 member 5)
- LRRIQ3 (leucine rich repeats and IQ motif containing 3)
- SV2C (synaptic vesicle glycoprotein 2C)
- CTSS (cathepsin S)
- PRTN3 (proteinase 3)
- TMEM255A (transmembrane protein 255A)
- TTC23L (tetratricopeptide repeat domain 23 like)
- ADAM8 (ADAM metallopeptidase domain 8)
- ADAM12 (ADAM metallopeptidase domain 12)
- FBXL22 (F-box and leucine rich repeat protein 22)
- CISH (cytokine inducible SH2 containing protein)
- NIM1K (NIM1 serine/threonine protein kinase)
- LMX1B (LIM homeobox transcription factor 1 beta)
- PTGDR (prostaglandin D2 receptor)
- RPS21 (ribosomal protein S21)
- ALS2 (alsin Rho guanine nucleotide exchange factor ALS2)
- ZNF222 (zinc finger protein 222)
- PSPH (phosphoserine phosphatase)
- PAFAH1B1 (platelet activating factor acetylhydrolase 1b regulatory subunit 1)
- CDON (cell adhesion associated, oncogene regulated)
- POP4 (POP4 ribonuclease P/MRP subunit)
- SPATA21 (spermatogenesis associated 21)
- IFT25 (intraflagellar transport 25)
- LHFPL2 (LHFPL tetraspan subfamily member 2)
- DYDC2 (DPY30 domain containing 2)
- ZNF771 (zinc finger protein 771)
- FAM86B1 (family with sequence similarity 86 member B1 (gene/pseudogene))
- EIF2B2 (eukaryotic translation initiation factor 2B subunit beta)
- TIMELESS (timeless circadian regulator)
- LARS1 (leucyl-tRNA synthetase 1)
- EGFLAM (EGF like, fibronectin type III and laminin G domains)
- OR52A1 (olfactory receptor family 52 subfamily A member 1)
- EXD1 (exonuclease 3'-5' domain containing 1)
- MMP26 (matrix metallopeptidase 26)
- RNASE4 (ribonuclease A family member 4)
- NLRC4 (NLR family CARD domain containing 4)
- ARRDC2 (arrestin domain containing 2)
- CAND2 (cullin associated and neddylation dissociated 2 (putative))
- ATP6V0C (ATPase H+ transporting V0 subunit c)
- ARHGAP19 (Rho GTPase activating protein 19)
- SESN2 (sestrin 2)
- MPHOSPH8 (M-phase phosphoprotein 8)
- ARPC1A (actin related protein 2/3 complex subunit 1A)
- HLA-F (major histocompatibility complex, class I, F)
- NANOS1 (nanos C2HC-type zinc finger 1)
- PIBF1 (progesterone immunomodulatory binding factor 1)
- LOC114841035 (uncharacterized LOC114841035)
- HSBP1L1 (heat shock factor binding protein 1 like 1)
- PRSS27 (serine protease 27)
- ARVCF (ARVCF delta catenin family member)
- ARHGAP30 (Rho GTPase activating protein 30)
- TTC21A (tetratricopeptide repeat domain 21A)
- ARHGAP5 (Rho GTPase activating protein 5)
- ARL17A (ARF like GTPase 17A)
- PYY (peptide YY)
- NKAP (NFKB activating protein)
- ZFP69 (ZFP69 zinc finger protein)
- IGSF3 (immunoglobulin superfamily member 3)
- SNAPC4 (small nuclear RNA activating complex polypeptide 4)
- CD81 (CD81 molecule)
- ABCB10 (ATP binding cassette subfamily B member 10)
- LSM5 (LSM5 homolog, U6 small nuclear RNA and mRNA degradation associated)
- SLC4A4 (solute carrier family 4 member 4)
- PPDPF (pancreatic progenitor cell differentiation and proliferation factor)
- CCDC178 (coiled-coil domain containing 178)
- HNRNPH1 (heterogeneous nuclear ribonucleoprotein H1)
- CHODL (chondrolectin)
- CHEK1 (checkpoint kinase 1)
- ZNF234 (zinc finger protein 234)
- TUBG1 (tubulin gamma 1)
- IFT80 (intraflagellar transport 80)
- SLX4 (SLX4 structure-specific endonuclease subunit)
- SLC18A2 (solute carrier family 18 member A2)
- NRXN3 (neurexin 3)
- UBXN11 (UBX domain protein 11)
- ZNF521 (zinc finger protein 521)
- MYD88 (MYD88 innate immune signal transduction adaptor)
- EFNB2 (ephrin B2)
- PDE4D (phosphodiesterase 4D)
- RASSF2 (Ras association domain family member 2)
- BPNT1 (3'(2'), 5'-bisphosphate nucleotidase 1)
- FEZ2 (fasciculation and elongation protein zeta 2)
